Organism: Homo sapiens
Source: CM4AI KOLF21J CRISPRi Gene Perturbation Atlas, Harmonizome

Up-regulated genes (245):
A3GALT2, ADAM18, ADAM7, ADAMTSL5, ADCY10, AGPAT2, ANKRD34B, ANKRD55, ANKRD63, AP2S1, APELA, APOC4, ATG16L1, B3GALT2, B3GALT4, BHLHE22, BLNK, BSND, C1orf105, C1orf115, C1QL3, C20orf204, C2orf78, C9orf43, CAMK2B,
CAPS, CASS4, CCDC102A, CCNB1, CCR1, CD300LG, CDC20B, CDK5R2, CES2, CFAP221, CH25H, CHRNA1, CLDN34, CLGN, COPZ2, COX14, COXFA4L3, CPHXL, CPO, CRACDL, CSRP3, CTXN2, CUL3, CXCL13, CXCR6,
CYS1, DDN, DDR1, DDX20, DEFB109B, DHFR, DHRS9, DISP2, DLG3, DLK1, DMRTB1, DPAGT1, DUSP1, EEF2KMT, EGR2, EMP1, EPRS1, EPX, ERFE, ETF1, ETNPPL, EXOC1L, EXOC3L1, F2RL2, FAIM2,
FAM151A, FAM209B, FAM240A, FBXO16, FGD2, FGF7, FSD1, FUT3, FZD1, GALP, GALR3, GJA4, GPR132, GPR20, H1-6, HAND2, HEATR9, HSPB8, HUS1B, IFNL3, IKZF3, IRF8, IRX1, ITGAM, ITM2B,
KATNA1, KCNV2, KIF2A, KIF4A, KLF18, KLRF1, LACTB, LAIR1, LCN1, LCN15, LOC124905976, LRRC24, LST1, MAMDC4, MAPK11, MEPE, METTL1, MFAP4, MMP26, MMP3, MMRN2, MROH5, MS4A15, MYO16, NDOR1,
NDUFA8, NDUFAF4, NDUFV2, NECAP2, NMUR1, NPIPA8, NPIPB9, NPM1, NPRL3, NPY2R, NTF4, NUP50, OIT3, OOSP1, OR10AG1, OR1F1, OR2AT4, OR56A3, OTOP1, OTP, P2RY6, PARG, PARVB, PARVG, PAX8,
PDE6A, PELI3, PENK, PEX2, PGM5, PHLDA2, PHTF1, PI15, PIH1D2, PIK3R6, PKM, POF1B, POLM, PPAN, PPID, PPP1CB, PPP1R14B, PRAP1, PROP1, PRR4, PSCA, PSPN, R3HDML, RAG2, RAX,
RBP1, RCC1L, RHAG, RS1, RTL5, RTN4R, RTN4RL2, RXFP2, S100A14, SBSN, SCGN, SCN2B, SCUBE3, SDF2L1, SELPLG, SERINC4, SERPINB11, SGCA, SH3TC1, SLC28A2, SLC30A2, SMCO1, SMIM17, SMIM45, SNTB1,
SOX21, SP100, SP140L, SPATA31H1, SPINK1, SPINK7, SPMIP10, SPON2, SRGN, SSTR3, SSX1, STRC, SUN2, TAS2R1, TBC1D10C, TCEA3, TCF12, TDRD6, TEKT5, TEX12, TGM3, TGM4, TLCD3A, TMEM119, TMEM235,
TMEM86B, TNFSF13, TNIP3, TP53AIP1, TRAF3IP3, TRIM15, TRPC5OS, TUBA3E, TYROBP, UMOD, VWA3A, WASF1, WDR5, WFDC13, WNT9B, XKRX, YPEL4, ZG16B, ZMYND15, ZNF831

Silenced gene: TIGD1
